Organism: Homo sapiens
Source: Enrichr library RNAseq Automatic GEO Signatures Human
Set type: genes differentially expressed between conditions of a GEO RNA-seq study

Up-regulated or higher (250):
CNTNAP3P2, AQP7, DNAJC22, RNF24, AXIN2, NIPAL2, GPNMB, PRKAA2, TCF7, GRAMD1A, PTGS2, TCEAL1, AVPR1A, LYRM9, TOM1, HLCS, RP11-566K11.2, TSC22D1, ITIH2, PTBP3, PRSS3, ATP9A, BCL2L11, PLA2G4A, RAP1GAP,
MTX1, ALDH3A1, SYK, SLC16A4, SPON2, KCNC3, GLCCI1, HBE1, DNM3, SLC44A3, CTSS, SAT1, TBX3, SLCO5A1, PDK4, SCN1B, CTBS, RAB31, ANXA13, RAB37, LUM, PADI2, MAPK7, ALPK3, QPCT,
VSIG10L, VGLL3, NPHS1, VWA7, WIPI1, AKR1C1, ADAM28, BEX2, RANBP9, MAGED1, GCLC, DDX19B, LOX, KIAA0040, SEC24D, AKR1B15, PRG4, RAB43, HGSNAT, PF4, PTHLH, ADAMTS13, MOAP1, HNF4A, ADSS1,
DIP2C-AS1, ALDH2, ADAMTS9, CLDN2, TPPP3, BCL2L15, APOL1, BMERB1, RAB11FIP4, SPECC1, OVGP1, CHPF, PAX5, BMPR1B, MUC1, ZNF668, LA16C-306E5.2, FAM156B, EDNRA, HABP2, CYP26B1, CYP27C1, GPX2, TNK1, CDH17,
NRBF2, ZFP36L2, PLEKHH2, ZNF641, PGK1, AKR1C2, CTSL, PON2, TNFAIP6, PCDH10, UNC13A, WNT3, ZNF384, PCNX2, SSC5D, SLC12A2, CREB3L2, TMC4, B3GNT3, FZD5, PRYP3, RNF103, CA9, NKAIN4, MUC13,
AL513122.1, TJP3, KIF3C, ABCC8, HCN2, CTCFL, CYP4F3, EPS8L3, LXN, ZNF592, NOS1, FIBCD1, GPRC5C, ST6GAL2, ZNF446, HMGN1P3, DNAJB9, GALNT5, DNAH1, ABCC2, ENTPD2, IFNE, LHX4, MAF, SMIM31,
SPATA18, SOX4, TPBG, ATP1B1, BFSP1, ARSD, CREG2, ARHGEF3, ADPRH, CLU, PITX1, CPLX2, ACSL5, ROBO1, MID1, VWA5B2, SYT13, SLFN5, B4GALT5, MMP7, PERP, NQO1, MT1F, ANPEP, TNS4,
USP32P3, SYNGR4, CACNA2D2, SLC12A7, SP9, SLC22A23, SMOX, CA12, ATP8B4, EPCAM, PHEX, RAB38, PXDC1, JARID2, FN1, CEACAM6, ZCCHC24, AQP3, MALL, ZSWIM5, FSTL4, OSMR, SEZ6L2, PGM2L1, DGKG,
TSPAN1, MT1X, KRTAP4-1, ATP2A3, AKR1B10, C1QTNF1, HTRA1, ZBED3, HID1, TCN1, PIP4P1, FGL1, ARL4C, DHRS2, SUSD6, ADGRF4, ANTXR2, LMF1, NHERF4, RAP1GAP2, RNF14, MGAT5B, LCN2, COL1A1, SPOCK3,
KIAA1217, KRT20, CAPG, SPRY4, FAM174B, NEU1, BTG1, KSR2, CRIP2, INSL4, SLC23A2, USH1C, LTBP3, GALNT4, GORASP2, RARRES1, PTGS1, GIPR, PLPP5, ADAMTS6, ACP2, PTGR1, LGR6, LSR, GSN

Down-regulated or lower (250):
NXN, C1QBP, MRPS17, CCT5, DIAPH3, GPD1L, PSMB9, CTNNAL1, MOK, CDKN3, PTK2, ADAM9, TIGD7, INTS13, GALNT14, DCDC2, MRPL19, PYGB, ERCC6L, CNN2, SRGAP1, CBX1, STARD5, TRAP1, GNG12,
HNRNPH3, KIRREL3, ERLIN1, HNRNPA3, KCTD12, CENPF, HEG1, AC083899.3, TMEM186, CYTH3, EXOSC3, PTGES3, AK2, PLS3, MRPS34, SART1, HMMR, KIF14, EFHD2, CWF19L1, GABARAPL2, FBXO3, C12orf75, GARNL3, PNMA2,
PRC1, KRT86, RPL22L1, COTL1, DCLRE1A, PANO1, MUCL3, PTTG1, EARS2, CHCHD4, GLDC, RP11-673C5.1, ADSS2, TXNRD2, CYFIP2, TACC3, NETO2, DARS2, RUMY3, TSR3, IFT38, BOLA2B, MRPL11, C1GALT1C1L, RFT1,
KRT15, SSRP1, XPOT, TMEM14C, DHODH, LBR, GCSH, OXCT2, GPRC5B, HEATR1, ANKRD2, NEK2, TPM2, RP11-111K18.1, HERC4, KIF20A, STMN1, GART, AP1M2, ZNF132, SNRPF, EMC6, SMC2, SNX6, RMI1,
MRM2, NDUFS6, SLC35F5, TPX2, SNRPD3, ACTL8, NLN, UBE2V2, ARHGAP23, ANTXR1, LARS1, RACGAP1, ANP32E, TSLIG3B, LEPR, PM20D2, CTIF, MRPS5, RP11-321N4.5, PFAS, TIMP2, ITGBL1, HSPD1, CNKSR1, PPA1,
SCEL, ELFN2, MCTS1, NCAPD2, LRRC8D, LAS1L, IARS2, UBE2F-SCLY, RUVBL2, MMP24, MYLK, ERCC2, P2RX5, NUDT21, RP5-1022E24.6, AANAT, SLC39A10, DDX50, NPY4R2, CLCC1, PTPRF, UPK3B, RAD54L, EBNA1BP2, PDHA1,
ALDH1B1, MRPS18B, CLNS1A, AKAP3, UNC93B1, SSR4P1, KRT4, SFRP1, ERGIC1, PARPBP, SORD, KNOP1, SYNPO, MRPL18, MND1, PDAP1, C1orf116, LASP1, TOP2A, GINS4, HNRNPM, MAP4, FAM216A, KIF4A, WNT7B,
DHFR, SSB, MYPN, EPRS1, GFRA1, ABHD10, COA4, RMI2, IFT172, RAD21, CCT7, TUFM, PIK3CB, SHCBP1, RCN2, AFAP1, SFMBT1, EIF3C, TATDN1, ACTN4, VSIR, EIF5B, VKORC1L1, DLGAP1, TOP2B,
RP11-241F15.1, PODXL2, RUMY4, MRPL33, NDC1, AP2B1, ANP32A, CEP55, BLMH, ZNF326, KRT81, DLGAP5, BNC2, SLC4A8, NALCN, CAVIN2, CSPG4P5, DHFR2, TIGD2, PDZK1IP1, RBMS2, RPL26L1, LRRC20, FTSJ3, NOC2L,
TESMIN, ARHGEF17, CEND1, ATP10A, COL4A2, CH507-9B2.1, IGF2BP2, RPE, SMARCA5, CCT4, USP13, CRIM1, NUSAP1, NDUFAF2, PAPLN, RUMY2, PAICS, NNAT, CCDC51, RTTN, LACTB, NSD2, SUCLG2, RPL23AP82, HNRNPA2B1

Set: Sets Francisella Tularensis Infection GSE155970 1
Study: GSE155970
